Organism: Homo sapiens
Source: Harmonizome dataset Tahoe Therapeutics Tahoe 100M Perturbation Atlas
Set type: drug perturbation
Association: gene-drug perturbation associations by differential expression of gene following drug perturbation
Measurement: gene expression by RNA-seq

Increased expression (100):
GAPDH FAM13A MT2A LAMC2 PITPNC1 NAMPT ANKRD12 GBE1 BTG1 ERRFI1 STC1 HSP90B1 MCL1 CXCL8 TPT1 ENO1 P4HA1 PRRC2C NGLY1 CSNK1A1 MKI67 PDE4D VMP1 ELL2 STAT1
AKAP12 SLTM SPAG9 FNDC3B BZW1 DSPP PTMA HNRNPU MXI1 HSP90AB1 ITGA2 ARRDC3 KDM2A RPS12 RABGEF1 MACF1 RPS3 BNIP3L EIF1 DSCAM CSTB GOLGA4 KTN1 EIF2AK2 PYGL
SEC61G RASA2 KMT2E RAB1A ELF2 HSP90AA1 ZNF292 RPL37A B2M TNFAIP8 ZMYND8 RPS6 SEPTIN2 UBE2D3 RPS25 NFKB1 CTNNA1 SQSTM1 ZC3H11A TSC22D2 LANCL2 RPS2 TMF1 PGK1 ARID4B
FRY TANC2 SLC25A37 HILPDA RPS8 LAMB3 CALM1 ENSA GSK3B MCTP1 LAMA4 MYO1E NIPBL AREG UBA6 FHIP1A RPS6KA3 NFAT5 MAP7 LDHA AKAP9 BIRC3 SETD5 TMEM87A PRKRIP1

Decreased expression (100):
TXNRD1, FTH1, PHLDA1, SLC7A11, LOC112694756, PKM, EGFR, NDRG1, CES1, SCEL, PLEC, LRP12, SLC38A2, GCLC, LMO7, SCD, TRAPPC9, PTPRM, EEF2, LGALS12, MYOF, RNF213, TNS3, UGGT2, CNOT1,
ADAM9, PTEN, PPP1R15B, DYNC1H1, LAMA5, SEMA4B, SEC61A1, MGAT4C, BAZ2A, SRGAP1, ERO1A, RAPGEF2, LIMCH1, AKR1C1, EGR1, KDM6B, ABCC2, LRBA, PCF11, TBC1D8, CAV1, HUWE1, HCFC1, HMGA1, RABGAP1L,
FLNA, FLNB, TMSB10, GRB10, FAT1, EMP1, EXOC6B, KMT2D, SREBF2, SMTN, ADGRF1, JUP, HLA-A, ENO2, SLCO4A1, MAML3, TAPBP, GAK, TRAPPC12, AHNAK, HOOK2, EP400, MYEOV, SCNN1A, CCND1,
ATN1, DOCK1, SETD1B, PHKB, ST14, VTI1A, BCL9L, SHC1, FOSB, PPP6R3, SETX, PFKL, ADGRV1, CPNE4, HSPA5, SLC6A6, SMG7, SF3A1, NFKB2, CAPZA2, UBA1, CAMTA1, CLDN7, BRWD1, USP25

Gene set: Proglumide_NCI-H1573
Proglumide perturbation in NCI-H1573 cell line (Tahoe Therapeutics)
